Gene set: BRD-K36740062_GSK-1070916_HA1E_24_h_3.33_um
Species: Homo sapiens
Database: Harmonizome dataset LINCS L1000 CMAP Signatures of Differentially Expressed Genes for Small Molecules
Set type: small molecule perturbation
Association: gene-small molecule associations by differential expression of gene following small molecule perturbation
Measurement: gene expression by L1000 assay

Increased expression (33):
1060P11.3, ABAT, ADCY9, CASP10, CHI3L1, CHST15, CLEC2B, DRAM1, ECM1, FABP4, FBLN5, FHL1, FST, H1-2, H2AC6, H2BC12, H2BC12L, H2BC9, HOXA5, KRT15, KRT23, LAPTM4B, MAGEA3, MAGEA6, MEF2C,
PERP, PTGS1, PTPRO, S100A12, S100A9, TGFBR3, VNN1, VTCN1

Decreased expression (27):
- CXCL9 (C-X-C motif chemokine ligand 9)
- IL2RG (interleukin 2 receptor subunit gamma)
- ZNF185 (zinc finger protein 185 with LIM domain)
- COCH (cochlin)
- CXCL13 (C-X-C motif chemokine ligand 13)
- HGF (hepatocyte growth factor)
- ZBTB18 (zinc finger and BTB domain containing 18)
- PTGDS (prostaglandin D2 synthase)
- NSDHL (NAD(P) dependent 3-beta-hydroxysteroid dehydrogenase NSDHL)
- MSMB (microseminoprotein beta)
- BACE2 (beta-secretase 2)
- CCL2 (C-C motif chemokine ligand 2)
- ENPP2 (ectonucleotide pyrophosphatase/phosphodiesterase 2)
- SLC19A2 (solute carrier family 19 member 2)
- NEFL (neurofilament light chain)
- MUC5B (mucin 5B, oligomeric mucus/gel-forming)
- LGALS3BP (galectin 3 binding protein)
- S100P (S100 calcium binding protein P)
- BIRC3 (baculoviral IAP repeat containing 3)
- TOX3 (TOX high mobility group box family member 3)
- ANXA3 (annexin A3)
- CYTH1 (cytohesin 1)
- TRIB2 (tribbles pseudokinase 2)
- EGR2 (early growth response 2)
- TSPAN8 (tetraspanin 8)
- CD81 (CD81 molecule)
- TIMM9 (translocase of inner mitochondrial membrane 9)
